GABRP knockdown 96h MCF7
Homo sapiens, Enrichr library L1000 Kinase and GPCR Perturbations

Set type: genes differentially expressed after knockdown, knockout, mutation or overexpression of the named gene
Resource: https://clue.io/

Up-regulated or higher (300):
PCDHGA11, SLC9A3, PARP8, KIF22, SPOUT1, PNPLA4, NBR2, TACR1, PECR, ITGA7, SUV39H2, THRB, DAXX, COMMD10, VEZT, NPR2, MOS, WNT8B, SEPTIN7, FLJ11292, SLC7A2, CARD14, WIPF2, PLLP, PCDHA3,
XRCC4, RFX1, ATF7, SNRNP27, TBC1D31, DUX4L8, URB1, RNPS1, DGCR6L, LOC100507619, CDKL1, TGIF1, GPRC5C, PSMD5, DPEP2, FGF22, HCN4, STARD13, PDPN, SPAG11A, SETX, PHOX2A, ACTMAP, MLLT10, TAAR5,
GRK2, PIGA, HSD3B2, EXD2, WNT2B, USP22, CREBL2, EIF3H, HEXA-AS1, FAM204A, WRAP53, SCAI, FLJ20712, KIF25-AS1, RWDD1, DMAC2, TMEM120B, AQP5, ACACB, PKNOX1, TUB, ACVR1B, HS3ST3B1, GPR27, SUGP1,
INPP4A, SMCP, OPN1SW, CLBA1, PRLR, TRAM2, RPGR, WDR45B, DCAKD, KLHL1, ZNHIT3, NFIX, LINC00339, HCG4B, FSCN2, NPY2R, ZSCAN2, CYP2A7P1, ZFHX2, WDR73, LTBP4, NEURL1, UTP14A, LY6G6E, SYT17,
TICAM1, TCAF1, OXCT2, RNASEL, HOXB9, TAS2R7, FOXL2, FOXD3, GTF3C5, PGM5, FETUB, USE1, RAB3D, MIS12, GPX5, CALCA, BLTP3B, OR51E2, DMC1, ANKMY1, BICD2, SAXO6, DMD, NTF3, SELPLG,
ADRA1B, GPR68, ZNF468, TTC23, THPO, PTTG1, GARRE1, ATXN7L1, PRO2964, GALR2, LIMCH1, COL4A1, IL22RA1, RENBP, OR7E24, WWC2, PAX3, LYSET, CHRNA4, TEX12, XYLB, YIPF4, ARMH3, SIPA1L3, BAIAP2,
GALNT12, MXD1, C2CD2, UCKL1, ADAM7, OR7A10, FBXO11, KCNH4, COX7A2, KRT8, DSPP, TDRD1, GRTP1, IL36G, FER, ANKRD34C, ADAM18, PRIM2, NUDT7, GRM1, MACO1, SLC13A2, ATP2C2, TECTA, HARS1,
SH3BP5, DNAH3, NOL12, DHX29, STRN3, MC3R, ELL, IK, GRIN2B, ESPN, STX10, PML, KRT33B, C6orf47, SEC14L3, DTNB, CLN8, TBL1Y, HEMK1, TRAPPC9, NCOR2, TNPO2, TBC1D30, MAP1LC3B, LRPPRC,
CCDC177, TLX2, MLXIP, IDUA, OR10H2, LOC100287483, ZNF839, AVPR1A, EDDM3B, PITPNM3, CASKIN2, IL5RA, MTRF1L, TRPM3, CINP, PRPF18, LOC220077, CCL2, NDUFV2, PLSCR2, PSMA1, MRPS18C, CRISP1, ADAM22, NPHP1,
MKS1, PDE11A, WNT16, AKAP8, FARS2, FAM90A1, PLEKHS1, RPL5, DEF6, OR7C1, AP1G2, SLC2A11, PRMT8, EXTL1, ACOX2, SP2, RAB6A, TAS2R4, DGCR2, ANGEL2, POLR1HASP, NUCB2, MMP17, EIF3B, PRRG3,
NUDT9, SOX1, SLCO2B1, CHRNB4, PARP1, CLCN3, GUCY2F, MSH3, GORASP2, DEPDC5, SLIT1, FGF8, RAB30, CNTN5, TRPC2, SCRT1, PUS3, CPEB1, ADAMTS5, SPINT3, ZSWIM1, HS6ST1, CETP, CACNA1A, TBCD,
TECPR2, BCL2L2, KCNIP1, SPRED2, NUMA1, IFNB1, PPP4R4, OCLM, RYR2, CR1, FAM120C, NOVA2, SLC35A1, SACK1E, PTH, QSER1, DHCR24, EYA2, RPS3A, MYF5, EEA1, ZNF280B, KIAA1654, ZNF205, DPH5

Down-regulated or lower (300):
RGSL1, GJB3, KIR2DL5A, H2AP, KLF3-AS1, APC, ZKSCAN5, SLC25A40, PBRM1, LRRC40, ZNF335, TUBA3C, ZNF544, CSN2, CAPN6, NRF1, BLVRA, ERBIN, P2RX1, HDAC7, CEACAM21, TMEM39A, MED14, ZNF814, COL4A3,
KRTAP5-9, ZNF143, ACE, MED9, TEX261, SMG7, LINC00328, USP7, RPS3, OLAH, ETV7, CCND1, ABLIM3, DOC2B, ZFP69B, PTPRJ, ITFG1, HNF1B, SEMA3D, LMNB1, DPPA4, UIMC1, CYP2C9, HNRNPA3P1, CYP2C18,
TCF3, RAP2B, KRT38, IRGQ, GOT2, NAGLU, GNB5, CEP85, NLRP2, ABCB11, RNPEPL1, NEUROD2, STK11, PACC1, PARD6B, APC2, CILK1, COG4, H2AX, TRMT1L, TMEM140, ATAD2B, CYP3A4, SNAPC3, GOLGA7,
MTMR9, GAL3ST4, ABCD2, WNT7A, RABL6, GRM7, MAPK11, GPR32, ZFX, ARFIP2, MIER2, PARP6, GRAP2, UBC, IFNAR2, VSIG10, NDUFA2, RHOBTB1, GLRA1, PPEF1, GAS6, YTHDC1, KMT5B, PHF2, KIAA1549L,
STRADA, ANKEF1, LARGE1, AKAP5, PLXNB1, RAMP2, OPA1, HTR1D, OR7E87P, HERC3, BTC, H2BC15, AQP4, OCM2, SLC8B1, CORO1C, FASTKD2, AMBRA1, CDKN2A-AS1, COIL, LMNB2, GLP2R, CACTIN, TNS4, NNT,
DMXL1, MUL1, TXNRD2, CCNB1, ATAT1, CLDN14, RXRB, MAGEC2, TBC1D29P, ITGAM, ZNF154, ANKRD28, LINC01565, USP49, KRT35, TNNI3, VDR, ACAP2, C1orf159, ALOX12, LOC254896, MRE11, SPTA1, PDHA2, MYO7B,
ANKLE2, CORO7, LCAT, ITGB5, ADH5, H4C13, BMP10, PHF20L1, TIA1, CRBN, LHX1, GDI1, NPY6RP, CYP2U1, SEMG2, OR11A1, GABRG3, MBD3, PFDN1, FOXC2, MGAT4C, KCNA6, NOL9, APLNR, SCAND2P,
NPLOC4, HRH3, CCDC9, ATRN, GMEB2, GFRA4, ARPC5, NAP1L4, RPLP1, PCDH11Y, OPRPN, DDX19A, LOC441601, BPY2, C3orf18, ADRA1A, CYB561, TRPC4AP, NCAPH2, TRBV10-2, TNF, TRMT2A, RPL30, ANOS1, SYDE1,
ZWINT, STAMBPL1, MED13, B9D2, SARDH, CNTNAP1, GPX4, AMELY, WDR18, HSD17B3, GPER1, ZNF682, PSMB6, ADAMTSL2, GYPA, RNF2, DNPEP, TFIP11, PUS7L, ZDHHC18, MTHFD1, ASIC4, AURKAIP1, GRK1, CLTC,
RPL13, ZNF273, SDF4, SLITRK2, ATP5MC2, DLGAP1, SLC17A9, KIR3DX1, MAK16, CHRNB3, TNKS, LRP6, CHD4, LOC100287387, TFDP2, NOD1, PIWIL2, RINT1, CTNNA3, LDAH, RGS6, RFX3, C12orf43, CASP8AP2, CXADR,
FZR1, SLC35A5, CCL22, PREX2, FASLG, HMG20B, OTOF, FNDC8, JMJD4, RFC5, TAF2, MYT1L, MRPL9, NDUFAF5, UBB, ZNF671, OR1F2P, DCAF7, G6PC1, MCM6, CDC37, EXOC6B, COX10, GPR3, SMYD5,
OLIG2, FBXO40, CKAP5, MIA2, PPP1R3A, DIAPH2-AS1, DNAJA3, CDC25A, ADAM12, CD6, OR1E1, SERPINB10, RPL39, SBSPON, B3GAT1, CCDC82, MTOR, DUS1L, SLC22A13, PIK3CG, C8A, WFS1, BET1L, KIF23, PAK6
